Organism: Homo sapiens
Source: Harmonizome dataset LINCS L1000 CMAP CRISPR Knockout Consensus Signatures
Set type: gene perturbation
Association: gene-gene associations by differential expression of gene A following perturbation of gene B
Measurement: gene expression by L1000 assay

Increased expression (250):
PRDX2, FIS1, GNAS, RPS4Y1, SYNM, ADO, TIMM17B, GSTT1, LUC7L3, TGM2, TMEM255A, SLIT2, APLP2, PRKDC, KANK2, UBE2S, RPA1, KDM5D, FOXM1, IMPA2, SPRED2, CIT, CD81, MYH11, OLFM4,
P4HB, DEGS1, PRC1, PLK1, ANP32E, MLEC, NES, TACC3, KIF20A, ZNF318, TFF3, GTSE1, PRKCB, SUCLG2, MAGED1, EIF1AY, EIF3B, LGR4, TFF1, AKAP7, KCNN2, SEC16A, TXLNA, FASN, UBR4,
FSTL1, SERPINB6, GPX3, PTCH1, GOLGA8A, ICMT, LSM5, SFTPA2, TBX3, ACACA, TRRAP, ENO2, COPS7A, SLC37A4, ALDH1A2, HLA-DPA1, NCAPD3, ENPP2, TOP2A, TBCD, SMTN, LIG1, EIF2AK2, HDAC1, FOXF1,
TMX4, PRKCA, SYNE2, LRIG1, AKT1, OGFOD3, MAP3K4, AXL, TNS1, SMARCA4, HMG20B, ZBTB20, LIMCH1, SEMA4D, TLCD3A, TNC, GSAP, COL4A3, HOXC6, CCNF, MTMR11, TARDBP, RUFY3, LPCAT1, ABCC4,
HLA-DQA1, COL4A6, CROCCP2, RERE, GOLGA8H, PLAT, SLC6A8, AP2M1, ACTC1, SCD, MCM5, SLCO1B3, SNRPA, AKR7A2, EPB41L3, RBPMS, GNA11, SLC25A1, ELP1, REG3A, LPP, LMNB2, TPI1, CD302, BCLAF1,
TIMELESS, PRPF8, PLCB3, BTBD3, DES, GALNT11, HGSNAT, PNISR, PPP2R1B, PTP4A2, MRPS2, LTBP2, INPP5A, SNRNP200, TRIM28, NKX3-1, PRF1, OTUD3, TRMT5, ADGRF5, REG1A, FMO2, A2M, BNIP3, MPHOSPH9,
TMEM109, NCAPH, EDRF1, SSRP1, CHKB, AKR1B1, RNPEP, NOTCH2, LBR, MLF2, MCM3, ABCB6, ECHDC2, CD320, NLGN1, ACP3, SOX11, SACS, ADAMTS3, SIDT2, PRKCZ, CLSTN1, ASNS, LGALS13, TBL1X,
PER3, CENPE, SKP2, SLC38A10, AKAP8, GSTA4, PPA2, FAM13A, GRIA2, SLC4A4, NUSAP1, COL4A5, ELOVL5, CST3, PBX1, CDC20, NUCKS1, CCR2, SEPTIN9, PTP4A3, CENPF, H2AX, RXRA, SUB1, SRRT,
NSD2, SORD, TNIK, FGFR3, MAOA, COQ2, LGR5, PHB2, ALG13, ADCY3, FXYD6, S100A4, CDCA3, SLC3A1, ARID1A, NTS, LRBA, FANCL, KBTBD11, LGALS1, ALDOC, EPN2, DLGAP5, EZH2, PIN1,
MPRIP, KDR, RUSC1, ASF1B, RBM26, GYS1, GGA1, EIF4G3, SLC7A5, SLC47A1, KLK2, CD99, ZCCHC24, SNRNP70, DHRS11, RPL10, TRPA1, PCGF2, IVD, OLFM1, HDAC6, DPY19L1, ARHGAP19, TECR, VCP

Decreased expression (249):
S100A9, S100A8, HSPA1A, KRT23, HSPB1, H2AC6, SCGB2A1, H1-2, SLPI, IFI27, S100P, SAT1, CDKN1A, SERPINB2, ATF3, GADD45A, CTSD, KRT14, SSBP2, TPM4, H2BC5, S100A7, HTRA1, IER5, MT1F,
ISG20, MT1G, MT1X, SNAI2, KRT5, NT5E, ANXA1, F2RL1, LCN2, RGS4, CA12, IFIT3, EVI2A, INHBA, GPRC5A, TPD52L1, CAMK2N1, MT1HL1, FABP5, GJA1, IFI6, RRAGD, MT1H, CCN2, CRYAB,
NRCAM, MAL, IFIT1, CLDN10, THBS2, CA2, RHOB, CSTA, PERP, LRRC17, MAP1LC3B, ATP6V1C1, CYB5R1, MNAT1, THBS1, SERPINA5, ID3, HS2ST1, ISG15, PHLDA1, MRPL18, TM4SF1, PELI1, SLC31A2, TNNT1,
CEMIP, MT1E, RSAD2, PTK2B, SP100, DEFB1, EFHD1, CD9, CHST15, HSPA6, FTH1, SCGB1D2, DHRS2, FAM107A, GOLT1B, DKK1, SFRP4, CRABP2, IFI44, METRN, ADM, GABRP, KLF2, PMAIP1, HSD11B2,
COG7, KLK10, IPO13, KLF6, RFTN1, GLIPR1, RIPK2, SGCE, DNAJB9, PLIN2, DOK5, CD59, KRT6B, PEG3, ZNF706, IL1B, CLTB, GTF2B, KLHL24, BEX4, EBAG9, SCGB2A2, FOXD1, RAB9A, S100A2,
GRB7, AQP3, SH3GLB1, KYNU, SLC2A10, RND3, EGR1, ZMAT3, CLU, LY96, EREG, MBD2, PPP1R15A, NUDT9, SH3BGR, XIC, YPEL5, FST, UBE2L6, PI3, S100A14, MT2A, CALB1, CYP4B1, CAST,
ZNF91, DDIT3, RALA, BTG1, MRPL13, BLNK, BAMBI, LTF, TIPARP, SYT1, UPK1B, DAXX, F3, KRT6A, SLC38A2, KLK7, HSPH1, TNFSF4, CHMP1B, CXCL8, MVP, SERPINB1, RAP1B, MMP11, IRF7,
KLK6, IFIH1, DNAJB1, ARL4C, TRAPPC6A, SAMD9, RELB, GDPD3, KRT16, H2AC8, DEPTOR, GNG5, RTP4, PSMA5, CLEC2B, CLDN8, SUGCT, ADIRF, PITX3, PTP4A1, UQCRH, SERPINA3, BCL2A1, MARCKS, ALCAM,
ANGPT1, LAMTOR3, RPL26L1, QPRT, CTBS, ABHD5, TMBIM1, HERPUD1, ZIC1, KLF7, CITED2, HSPD1, TFRC, MAFF, VSNL1, PNO1, MEN1, ACOT13, SSR3, ERP44, AZIN1, ECM1, KRT81, FXYD3, KRT19,
ATP6V1B1, EAF2, TFDP2, ELL2, SCN3A, NCF2, CMAHP, BGN, ZBED2, RCAN1, GUCY2C, GPM6B, AHR, H2BC9, CLIC5, TXNL1, RABGGTB, HSPE1, LMCD1, REEP5, MAIP1, CLDN3, IFI44L, LHFPL2

Gene set: GRM7
glutamate receptor, metabotropic 7. L-glutamate is the major excitatory neurotransmitter in the central nervous system, and it activates both ionotropic and metabotropic glutamate receptors. Glutamatergic neurotransmission is involved in most aspects of normal brain function and can be perturbed in many neuropathologic conditions. The metabotropic glutamate receptors are a family of G protein-coupled receptors that have been divided into three groups on the basis of sequence homology, putative signal transduction mechanisms, and pharmacologic properties. Group I includes GRM1 and GRM5, and these receptors have been shown to activate phospholipase C. Group II includes GRM2 and GRM3, while Group III includes GRM4, GRM6, GRM7 and GRM8. Group II and III receptors are linked to the inhibition of the cyclic AMP cascade but differ in their agonist selectivities. Multiple transcript variants encoding different isoforms have been found for this gene. [provided by RefSeq, Jun 2009] (NCBI Entrez Gene Database, 2917)
Link: https://ncbi.nlm.nih.gov/gene/2917
